# LJP005 BT20 3H-BYL719-10

Organism: Homo sapiens
Source: Enrichr library LINCS L1000 Chem Pert
Set type: genes differentially expressed after treatment with a drug or compound
Resource: https://clue.io/

Up-regulated or higher (55):
- LRRC17 (leucine rich repeat containing 17)
- PLAT (plasminogen activator, tissue type)
- PLBD1 (phospholipase B domain containing 1)
- DEPP1 (DEPP autophagy regulator 1)
- ABCA1 (ATP binding cassette subfamily A member 1)
- ACSL1 (acyl-CoA synthetase long chain family member 1)
- DHX40 (DEAH-box helicase 40)
- PMAIP1 (phorbol-12-myristate-13-acetate-induced protein 1)
- IGSF3 (immunoglobulin superfamily member 3)
- CBLB (Cbl proto-oncogene B)
- ERBB3 (erb-b2 receptor tyrosine kinase 3)
- KLHDC2 (kelch domain containing 2)
- HIPK1 (homeodomain interacting protein kinase 1)
- TUBA1A (tubulin alpha 1a)
- DSP (desmoplakin)
- SFRP1 (secreted frizzled related protein 1)
- CD163 (CD163 molecule)
- MAN2A1 (mannosidase alpha class 2A member 1)
- LPL (lipoprotein lipase)
- TOP2A (DNA topoisomerase II alpha)
- MXI1 (MAX interactor 1, dimerization protein)
- KLF9 (KLF transcription factor 9)
- SESN1 (sestrin 1)
- SOD2 (superoxide dismutase 2)
- GATA3 (GATA binding protein 3)
- TSPAN5 (tetraspanin 5)
- IDS (iduronate 2-sulfatase)
- MAN1A1 (mannosidase alpha class 1A member 1)
- CEBPD (CCAAT enhancer binding protein delta)
- TLE4 (TLE family member 4, transcriptional corepressor)
- HBP1 (HMG-box transcription factor 1)
- QKI (QKI, KH domain containing RNA binding)
- GLUL (glutamate-ammonia ligase)
- MYO6 (myosin VI)
- ZNF217 (zinc finger protein 217)
- SSBP2 (single stranded DNA binding protein 2)
- EIF2AK1 (eukaryotic translation initiation factor 2 alpha kinase 1)
- ARHGEF12 (Rho guanine nucleotide exchange factor 12)
- CCNG2 (cyclin G2)
- HSD17B11 (hydroxysteroid 17-beta dehydrogenase 11)
- PLCB1 (phospholipase C beta 1)
- SERPING1 (serpin family G member 1)
- CEMIP2 (cell migration inducing hyaluronidase 2)
- RAPGEF2 (Rap guanine nucleotide exchange factor 2)
- RGS1 (regulator of G protein signaling 1)
- ACKR3 (atypical chemokine receptor 3)
- VAV3 (vav guanine nucleotide exchange factor 3)
- SERPINA3 (serpin family A member 3)
- TLE1 (TLE family member 1, transcriptional corepressor)
- FKBP1B (FKBP prolyl isomerase 1B)
- VNN1 (vanin 1)
- PELI1 (pellino E3 ubiquitin protein ligase 1)
- TSC22D3 (TSC22 domain family member 3)
- RECK (reversion inducing cysteine rich protein with kazal motifs)
- GCC2 (GRIP and coiled-coil domain containing 2)

Down-regulated or lower (53):
- MALL (mal, T cell differentiation protein like)
- SEPTIN9 (septin 9)
- ASNS (asparagine synthetase (glutamine-hydrolyzing))
- FOSL1 (FOS like 1, AP-1 transcription factor subunit)
- PTGDS (prostaglandin D2 synthase)
- SNAP25 (synaptosome associated protein 25)
- PPIF (peptidylprolyl isomerase F)
- PTPRN2 (protein tyrosine phosphatase receptor type N2)
- HMOX1 (heme oxygenase 1)
- BASP1 (brain abundant membrane attached signal protein 1)
- SPINT2 (serine peptidase inhibitor, Kunitz type 2)
- S100A6 (S100 calcium binding protein A6)
- NOP56 (NOP56 ribonucleoprotein)
- LSR (lipolysis stimulated lipoprotein receptor)
- CXCL8 (C-X-C motif chemokine ligand 8)
- HBEGF (heparin binding EGF like growth factor)
- MKNK2 (MAPK interacting serine/threonine kinase 2)
- ABCC3 (ATP binding cassette subfamily C member 3)
- KRT81 (keratin 81)
- GNAS (GNAS complex locus)
- SRSF7 (serine and arginine rich splicing factor 7)
- DDIT3 (DNA damage inducible transcript 3)
- CH25H (cholesterol 25-hydroxylase)
- CDC25A (cell division cycle 25A)
- ID1 (inhibitor of DNA binding 1)
- DUSP4 (dual specificity phosphatase 4)
- MICAL2 (microtubule associated monooxygenase, calponin and LIM domain containing 2)
- GDF15 (growth differentiation factor 15)
- IER3 (immediate early response 3)
- CYP1B1 (cytochrome P450 family 1 subfamily B member 1)
- HNRNPL (heterogeneous nuclear ribonucleoprotein L)
- DKK1 (dickkopf Wnt signaling pathway inhibitor 1)
- PNP (purine nucleoside phosphorylase)
- SLC25A13 (solute carrier family 25 member 13)
- SDF2L1 (stromal cell derived factor 2 like 1)
- HSPA8 (heat shock protein family A (Hsp70) member 8)
- HSPH1 (heat shock protein family H (Hsp110) member 1)
- DNAJB1 (DnaJ heat shock protein family (Hsp40) member B1)
- UTP14A (UTP14A small subunit processome component)
- PHLDA2 (pleckstrin homology like domain family A member 2)
- CEACAM5 (CEA cell adhesion molecule 5)
- COL1A1 (collagen type I alpha 1 chain)
- KCTD5 (potassium channel tetramerization domain containing 5)
- OLFM1 (olfactomedin 1)
- TIMP4 (TIMP metallopeptidase inhibitor 4)
- HERPUD1 (homocysteine inducible ER protein with ubiquitin like domain 1)
- FADS1 (fatty acid desaturase 1)
- SFN (stratifin)
- NKX3-1 (NK3 homeobox 1)
- PDGFA (platelet derived growth factor subunit A)
- EIF5 (eukaryotic translation initiation factor 5)
- MAT2A (methionine adenosyltransferase 2A)
- RAB32 (RAB32, member RAS oncogene family)
